Organism: Homo sapiens
Source: Enrichr library RNA-Seq Disease Gene and Drug Signatures from GEO
Set type: genes differentially expressed between conditions of a GEO RNA-seq study
Resource: http://www.ncbi.nlm.nih.gov/geo/

Up-regulated or higher (495):
MCM5, TMA7, SUMF2, STAT1, TEX30, UQCR10, RPS4Y1, SH3BGRL3, RGS2, PDE4B, IFITM2, HDAC1, CDH9, KLF10, PLEK, ORAI2, PA2G4, PAXBP1, TRA2B, TUBA1A, C11orf58, RPL9P8, NCF4, LAT2, VSIR,
SLC30A7, LDLR, HIF1A, AIF1, CTBP1, PHIP, ENPP2, TRBC2, MTRNR2L1, ARPC1B, HMGB2, HSH2D, SLC25A5, MSN, TAPBP, ARIH2, PUM2, TAGAP, VBP1, RFLNB, WASF2, SKIL, NDUFB9, RTN3, UBE2N,
MARCKS, UBB, TFRC, EIF1, GAPDH, HLA-DQA1, CNN2, CALCOCO1, DBI, HOPX, DPYSL2, PIP4K2A, RANBP2, DENR, RAB8A, ANXA2, PRR13, SPINT2, PSMB7, SARNP, BCL11A, CD47, YPEL5, RNASEK, CDC42,
ARPC2, DNAJB6, TAGLN2, UBC, HOXA9, PCNA, H3P6, AC010970, RPL23A, ANAPC5, PSMA4, THRAP3, FYTTD1, CALM2, UBA52, COX6C, PTGES3, RAC2, PPP1CA, PSME2, CD59, PRDX3, SRP14, MDH2, SERPINB1,
LAPTM5, ZC3H15, TUBB, UROD, SMIM24, MT-CYB, PLSCR1, CD34, ALDH1A1, BEX3, CDK6, TAX1BP1, SOD1, PLP2, HLA-A, AP2M1, PARP1, S100A11, COX7A2L, HMGCR, CD52, PSMB3, SRSF7, HSP90B1, HLA-DRB4,
HP1BP3, PRDX1, EZR, PKM, YWHAZ, ARHGAP15, MORF4L1, MPIG6B, TM9SF2, GPX4, TSC22D1, ATP5F1E, ILF2, VCL, SDCCAG8, PPP1CB, ARPC3, XBP1, WSB1, NUTF2, NASP, EIF5A, PSMB2, MIF, HLA-DPB1,
SUMO3, IDS, REST, ABRACL, GPX1, ATP5F1B, RPS17, NDUFC2, HSPA5, PDIA3, SRP9, KRT18, NEDD8, HLA-DRA, C9orf78, THOC2, PFN1, BZW1, HMGB1, HLA-DMA, HNRNPK, HLA-B, DMTF1, TUBA1B, DDX3X,
H2AZ1, SH3BGRL, ARHGAP1, LAMP2, ACP1, MSI2, NPC2, MAPK1IP1L, RAN, RBX1, PSMA1, LAMTOR1, SARAF, ADAT2, TUBA1C, MT-CO3, ANAPC16, PSMC3, PRPF40A, RPL27, SRSF3, RBBP4, MYL12B, USP22, GPN1,
SUMO2, WBP11, SCP2, PPIB, ACTB, MLF1, YWHAQ, SUMO1, DCUN1D1, RGS1, OAZ1, TXN, MFF, VAMP8, SERF2, RPL29, RPS29, SNRPD1, KLF6, DNAJC8, FTL, TPM3, RNPS1, U2SURP, PDIA6,
RPLP1, DNMT1, TPGS2, CD46, SLC2A3, MT-ND5, IFITM1, TAOK3, RPS26, RBM3, HSP90AA1, VAMP7, STAG3L3, BRK1, YWHAE, MT-ATP6, ARL6IP5, ALDOA, RPL17, CCDC6, NFIB, RPS7, PSAP, MTMR6, PSMA2,
DDX3Y, PRSS2, HMGN2, RPS8, LDHB, CYTL1, CD82, WAC, MCM7, OSBPL8, HMGN3, BEX1, PSMA6, SF3B2, NCOA4, ZBTB20, PARK7, HEXA, MAPRE2, IGHM, SCHIP1, PAPOLA, EIF2B1, TPI1, COMMD7,
CALR, LAPTM4B, AEBP2, TMED2, SRPRB, ATP5PB, CD37, RPS11, ERG28, ARPC5, SUB1, PTMA, HMGB1P5, MORF4L2, MTATP6P1, ACTG1, MYADM, EREG, LAPTM4A, GSTP1, POLR2G, H1-0, NXF1, GSTK1, RASSF2,
PTTG1IP, DSTN, UBE2L6, UBE2V2, HNRNPA1, CDCA7, NUSAP1, ARHGDIB, UFC1, RICTOR, SCD, STAT3, TIMP1, GNG11, NUCLEOLIN, ATP5IF1, RPLP0, ID2, GGCT, MTRNR2L8, ERO1A, SSR4, FSTL1, RPS19, LSM5,
PRPF39, SERPING1, SLC25A6, SRSF10, HSBP1, SLC20A1, CYP51A1, XRCC6, MIDEAS, LSM7, RPL19, IDI1, PEBP1, FHL1, RPL28, DTL, CNPY3, MT-CO2, BANF1, STMP1, HNRNPA2B1, KANSL2, COX7A2, PRDX2, LDHA,
STMN1, STON2, TMBIM4, TPM4, PPIA, MGST1, CFL1, CTSB, GPBP1, FDFT1, CARF, ATP6V1E1, GOLM2, NRAS, PGK1, TMSB4X, ATP5MC3, ATP6V0B, CD99, HNRNPR, G3BP2, RTF2, JAK3, ESYT1, COXFA4,
PSMD11, HLA-DPA1, DAZAP2, COMT, DYNLL1, ITM2A, VDAC3, UCP2, COX4I1, FAM91A1, ZNF521, AZIN1, FABP5, ARL8B, FOSL2, NDUFA13, PLAC8, GRB2, CHCHD2, RPS28, CKS2, PTPN6, ATP5MJ, CHMP5, ARF1,
VPS35, SYCP2, TSPAN2, AIMP1, SLC38A1, ATP6V1G1, RPL10, H3-3A, SLC50A1, TALDO1, COX6A1, PCLAF, LEPROTL1, NDUFA5, F11R, MFAP4, ECH1, B2M, ACTR3, UBE2V1, RPL18A, GNAI3, BHLHE40, RHOA, TCEA1,
TIMM17A, ENO1, GHITM, DNAJC9, COMMD3, TMEM14C, OSTC, SPTLC2, IFITM3, TSPAN3, H4C3, WDR41, AK2, HLA-DRB1, SDCBP, ARF4, AHNAK, DLD, DDOST, ZC3HAV1, H3-3B, PON2, NT5C2, PRELID3B, FANCL,
ODF2, MYL6, UBE2D3, LST1, RPN2, ATRX, CYCS, FNBP1, MAGT1, TUFM, ITM2C, HNRNPC, PRDX6, RTRAF, SET, H2AC6, CAPG, BCAP31, WASH6P, MYL12A, FKBP1A, IFT52, RPSA, HLA-E, CSNK2B,
CAPZB, COX6B1, PLIN2, UQCC1, SNRPC, SPINK2, ANXA1, TCF4, SOX4, BTF3, SAP18, ATP5F1C, TIMP3, RIOK3, GMFG, ZFR, ZDHHC2, SMARCC1, FARSB, CSF3R

Down-regulated or lower (495):
ABI3BP ABLIM1 ACADSB ACAT1 ACSM3 ADAM10 ADGRG6 ADH5 ADNP AGK AHSA2P ALCAM ALPK1 ANGPT1 ANK3 ANKRD28 ANKRD36 ANKRD36C APOL3 AREG ARGLU1 ARHGEF3 ARID1B ARL6IP1 ARPP19
ATF2 ATF7IP ATL3 ATOSA ATP13A3 ATP2C1 ATP5F1A B4GALT6 BAALC BAZ2B BCLAF1 BIRC3 BIVM BNIP3L BOD1L1 BRD8 BRWD1 BST2 C2CD5 C2orf68 C5orf15 C6orf62 C9orf72 CARD8 CASP4
CAST CAVIN2 CBX5 CCDC144BP CCDC152 CCNDBP1 CCNG1 CCNI CCNL1 CCSER2 CCT3 CCT8 CD164 CD200 CD38 CD55 CD69 CD74 CD84 CDC42SE2 CEP20 CFH CGGBP1 CHURC1 CLINT1
CLK1 CLU CNOT1 COPB1 CPED1 CPNE3 CPSF6 CRBN CREBRF CRHBP CRKL CS CSNK1A1 CSNK2A2 CSTF1 CTD-2287O16 CTNNA1 CTR9 CTSS CUL4B CXCL2 CXCR4 CYB5B CYLD DCP2
DCTN4 DDHD1 DDX17 DDX5 DDX52 DDX6 DNM3 DOCK8 DST DUSP1 DYNLT3 EDC3 EEF1D EEF1G EGR1 EIF2A EIF2S3 EIF3D EIF3E EIF3H EIF3L EIF4A2 EIF4B EIF4E2 ELF1
ELL2 ELMO1 ELMO2 ELOVL5 ELP3 EPRS1 ERAP1 ERAP2 ERBIN ERLIN1 ERP29 ESD ETNK1 EVI2A EVI2B EZH1 FANCI FER FKBP5 FLI1 FOS FOSB FOXP1 FREM1 FTH1
G3BP1 GAB3 GASK1B GBP4 GCA GCNT2 GCSAML GDI2 GIPC2 GLE1 GLIPR1 GLUL GMFB GNL2 GSTM2 GTF2H1 GTPBP4 GUCY1A1 GUCY1B1 H1-2 H2AC18 H2BC4 H2BC8 HADHA HBP1
HDAC9 HEMGN HERC1 HINT1 HIPK1 HLF HLTF HNRNPH1 HSD17B11 HSD17B12 HSP90AB1 HSPA8 HSPA9 HSPD1 HYCC2 IARS1 IBTK IFI16 IK IL6ST INSR IQCB1 IQGAP2 IRAK3 IRF2BP2
IRF8 ITM2B JAML JUND KANK1 KIAA1328 KIT KLHDC1 KLHL3 KMT2A KPNA5 LARP1 LARS1 LBR LCP1 LGALS8 LIMCH1 LIN7C LNPEP LONP2 LPAR4 LPP LRRC70 LRRC75A LRRFIP1
LTA4H LUC7L3 LYSMD3 LYZ MACROH2A1 MAT2A MATR3 MBNL1 MCFD2 MCTP1 MDM4 MED28 MEF2C MEIS1 METTL15 METTL3 MIER1 MIPOL1 MKLN1 MLLT3 MMRN1 MOB1A MORC4 MPZL2 MRPL42
MT-ND1 MT-ND2 MT-ND4 MT-ND6 MTND1P23 MTO1 MTRNR2L12 MTRNR2L6 MYCT1 NACA NAIP NAP1L1 NBPF14 NCKAP1L NCOA7 NCOR1 NEDD4 NFE2L2 NFIA NFKBIZ NHLRC2 NKTR NOAZFP NOL8 NOLC1
NONO NPM1 NRIP1 NUCKS1 NUDT3 NUP153 OGA OGT OXR1 PAFAH1B1 PAFAH1B2 PAIP2 PAN3 PARP11 PARP4 PBX1 PCBP2 PCDH9 PCYT1A PDCD4 PDZD8 PELI2 PFDN5 PGM5 PHACTR1
PHC3 PHLDB2 PIGN PJA2 PNN PNRC2 PPIP5K2 PREX2 PRKACB PRKG2 PROM1 PRP4K PRPF38A PRPF8 PRRC1 PSEN1 PSMC6 PTEN PTGR2 PTGS1 PTGS2 QARS QTRT2 RACK1 RAD54L2
RAPGEF2 RB1CC1 RBBP6 RBM8A RBMX RDX RECQL RIMKLB RIOK2 RMND5A RNPC3 RO60 RP11-124L9 RP11-371A22 RP11-572P18 RPL11 RPL12 RPL13A RPL14 RPL15 RPL17-C18orf32 RPL21 RPL23 RPL24 RPL26
RPL27A RPL3 RPL30 RPL31 RPL32 RPL34 RPL35A RPL36 RPL36A RPL36AL RPL37 RPL37A RPL38 RPL39 RPL5 RPL7 RPL8 RPL9 RPS12 RPS14 RPS15A RPS18 RPS2 RPS20 RPS23
RPS23P8 RPS24 RPS25 RPS3 RPS3A RPS4X RPS6 RPS6KA3 RPS9 RRP15 RSL1D1 RSL24D1 RSRP1 RTL10 S100A4 SACM1L SAR1A SAT1 SCAF11 SDE2 SEC24C SELENOT SENP7 SERINC3 SF3A3
SFPQ SHOC2 SINHCAFP3 SKIC3 SLC25A27 SLC25A36 SLC38A2 SLC40A1 SLC9A7 SLFN11 SMAD5 SNRNP200 SNTB1 SNX27 SOD2 SORL1 SPART SPTLC3 SRGN SRSF11 SRSF5 SRSF6 SSR1 ST13 ST6GAL2
STEAP2 STING1 STK38 STOM SYPL1 SYTL4 TACC1 TAF1D TAF7 TARBP1 TARDBP TBC1D8B TCERG1 TENT5A TESPA1 TFPI TGOLN2 THAP2 TM9SF3 TMBIM6 TMEM45A TMX4 TNFSF4 TNRC6B TOM1L1
TOMM20 TOP2B TOR1AIP1 TPT1 TRA2A TRIM21 TRIM22 TRO TSPYL1 TTC14 TTC17 TXNIP UBA3 USP15 USP24 USP34 VIM VPS39 VWA5A WASHC4 WDR36 XRN1 ZC3H11A ZC3H14 ZEB2
ZFAND5 ZFP36L2 ZMAT1 ZMYND11 ZNF121 ZNF136 ZNF24 ZNF28 ZNF292 ZNF33B ZNF37BP ZNF426 ZNF451 ZNF559 ZNF595 ZNF638 ZNF652 ZNF83 ZPR1 ZRANB2

Gene list: Myelodysplastic Syndrome Hematopoietic Stem Cells GSE55689
Study: GSE55689
